Gene set: RORA TRUNCATION MOUSE GSE20646 CREEDSID GENE 2393
Species: Mus musculus
Database: Enrichr library TF Perturbations Followed by Expression
Study: GSE20646
Set type: genes differentially expressed after knockdown, knockout, mutation or overexpression of the named gene
Resource: http://www.ncbi.nlm.nih.gov/geo/

Up-regulated or higher (187):
Calm2, Mapk14, Hsph1, Ankrd1, Ubap1l, Eif1ax, Col7a1, Syt9, Nxpe2, Ddah1, Nol12, Rrad, Tmem100, Casr, Neurog2, Dpys, Hhex, Adamts5, Lrrc38, C1qc, Ky, Plekhb1, Smyd2, Mypop, Btbd6,
Pitpna, Dbp, Hexim1, Cat, Capn5, Fibcd1, Katnal2, Tex2, Wnt3a, Cetn2, Riiad1, Adcy9, Abhd16a, Tnnt2, Mbd3l1, Tmem234, Mpi, Mogs, Sack1d, Zranb3, Tnfrsf1a, Sstr2, Emc3, Mocs2, Vegfa,
Meox2, Cpe, Rpia, Pdp1, Rab11fip5, Sertad3, Ctnnbl1, Gem, Lyn, Lgals1, Qser1, Kctd15, Dynll1, Pebp1, Tecta, Ddit4l, Maged2, Celsr2, Smarcd3, Efna1, Agpat5, Kcna7, Rom1, Igfbp5, Hoxa6,
Hps6, Tob1, Kcnip3, Rbp7, Phpt1, Slc25a25, Gstt1, Zbtb12, Dkk3, Slc38a3, Gpx3, Mmp2, Ankrd34a, Mamstr, Tfrc, Ermn, Pcsk6, Popdc2, Abra, Noct, Gfer, Dusp10, Pla2g10, Tgfb1, Des,
Tespa1, Aimp2, Wdsub1, Orc1, Epdr1, Tfdp1, Itpka, Dnase1l1, Syngr2, Spink7, Rassf3, Pomp, Nrep, Phka1, Prkag2, Cenpn, Sorl1, Bmi1, Nes, Stbd1, Btbd1, Fhod1, Fchsd2, Stab2, Fam131a,
Ubqln4, Cldn25, Sparcl1, Cap1, Mettl24, Pf4, Nqo2, Slc6a8, Bhlhe40, Syce2, Plpp7, Pole4, Tmcc2, Ccdc50, Synpo2l, Slc22a4, Dusp1, Fam78a, Nr1i3, Cdca7, Mss51, Tmem98, Sh3rf2, Tas1r1, Tceal5,
Ush1c, Scel, Hes1, Reep5, Dpep3, Avil, Evi2a, Prss42, Rala, Gck, Aldh1a1, Hfe, Cptp, Htt, Acvr2b, Nkain1, Tnk2, Zfp42, Tmem134, C1qtnf4, Maf, Hoxc10, Msl1, F7, H2ap,
Fam167a, Actr1b, Eef1akmt1, Mc3r, Shisa2, Cacng6, Gdf11, Rragd, Gpsm2, Fem1b, Rasd2, Cyb5b

Down-regulated or lower (337):
Aacs, Aatk, Abhd8, Acaca, Acer2, Acly, Actc1, Adig, Adipoq, Adora1, Adrb2, Agpat2, Ahcyl1, Akap8l, Akirin1, Ampd1, Amy1, Angptl4, Ankrd2, Ano8, Aoc3, Apbb3, Apoa5, Apoc1, Apod,
Apoe, Arhgap23, Arrdc2, Arrdc3, Ascc1, Atf5, Atosa, Atp1b4, Atp2a2, Atp6v0e, Awat2, Axin2, Bet1l, Bhlhb9, Bscl2, Cacng1, Ccdc134, Cd3g, Cdc40, Cdh13, Cdhr3, Cdk5rap1, Cdkn1a, Cds1, Cebpa,
Cfd, Chac1, Chpf, Chst1, Chst8, Cidea, Cidec, Clu, Cmtm7, Cnksr1, Cotl1, Cox18, Cox20, Cox6a1, Cox8a, Csad, Csnk1e, Csrnp1, Csrp3, Cstb, Ctsz, Cyb5a, Cyp2e1, Dbi, Ddit4,
Ddt, Dennd1a, Dgat2, Dhrs4, Dlg5, Dnajb9, Dnmt3l, Dram1, Dusp18, Dusp26, Dusp29, Echdc3, Egln3, Egr1, Ehhadh, Eif4ebp1, Elovl6, Ephx2, Erc2, Eri2, Exoc7, Fah, Fam117b, Fam32a, Fasn,
Fbln7, Fbxo10, Fbxo21, Fbxo32, Fbxw5, Fgfbp1, Fitm2, Fkbp5, Foxk1, Foxo1, Foxp3, Fuom, G0s2, Gabarapl1, Gadd45a, Gadd45g, Galnt15, Gcat, Gdpd5, Ggh, Ggnbp1, Glul, Gna13, Gpt2, Gpx1,
Gpx8, Gramd1b, Gsta3, Gstk1, Gstm2, H19, H6pd, Hacd2, Hacd3, Hebp1, Hectd1, Herpud1, Hip1r, Hmox1, Hp, Hsd11b1, Hsd17b12, Hspa2, Hspb7, Hspg2, Idh1, Idh3b, Ifi27, Ifi44l, Igfals,
Igfn1, Insl6, Ip6k3, Itga5, Itpk1, Itpr1, Itpripl1, Kcnj11, Kcnj12, Kcnj2, Kctd13, Klhl38, Lcn2, Letmd1, Lhpp, Lmcd1, Lmod2, Lrg1, Lrrc30, Lrrc8a, Lrtm1, Ltc4s, Lynx1, Manea, Map2k3,
Map3k6, Mat1a, Mettl21c, Mfge8, Mgmt, Mgst1, Mif, Miga2, Mocos, Mocs1, Mrap, Msrb2, Mustn1, Mybph, Myl2, Myl3, Myo1e, Myom3, Naa25, Nacad, Napb, Nat14, Nat8l, Nme1, Nr1d2,
Nrg4, Nsmce3, Ntf3, Nudt18, Nudt8, Ociad2, Ogfod2, Olfm1, Opn1mw, Orm1, Otop1, Mia, Otub2, Pank1, Parl, Pck1, Pde7a, Pdp2, Peg3, Pet100, Pfkfb3, Pfkl, Phlda1, Pik3cb, Pik3r1,
Pitx3, Pla2g12a, Plekhn1, Plin2, Plin3, Plin5, Plpp3, Pnmt, Pnpla3, Poln, Polr2k, Pon1, Ppm1m, Ppp1r15a, Ppp1r1a, Ppp1r3c, Prkar2b, Prkcd, Prm1, Prr33, Prss55, Pygl, Rab15, Rab27a, Rab6b,
Rbks, Retreg1, Rgcc, Rhpn2, Rassf4, Rit1, Zfp36, Rnf144b, Rorc, Sat1, Scn1a, Sdc4, Senp1, SERF1A, Serinc3, Sertad2, Setdb2, Sfxn1, Shld2, Shroom1, Slc16a9, Slc25a1, Slc25a17, Slc25a22, Slc25a30,
Slc25a33, Slc25a5, Slc27a2, Slc30a2, Slc36a2, Slc37a4, Slc38a5, Slc43a1, Slc50a1, Slc7a8, Slc9a1, Smim15, Smoc1, Smox, Smtnl1, Snhg18, Sox17, Spr, Spsb1, Srsf5, Stxbp2, Sumo3, Sun2, Syngr3, Tcea2,
Tfcp2l1, Thrsp, Thumpd1, Timm10, Tkt, Tmcc3, Tmem45b, Tmem82, Tnfrsf12a, Tnnc1, Tnni1, Tnnt1, Tpm3, Trim63, Trmt61a, Tshz1, Tspan12, Tspo, Tspyl4, Ttll7, Ttr, Tuba1b, Tuba1c, Twf2, Txnip,
Ucp1, Ucp3, Uros, Usp3, Vamp8, Vldlr, Wbp1l, Wnt4, Zbtb16, Zfyve21, Zranb2, Zwint
